Gene set: Oligomeric Aβ1-42 Antigen Presentation GSE136789 1
Species: Mus musculus
Database: Enrichr library RNAseq Automatic GEO Signatures Mouse
Study: GSE136789
Set type: genes differentially expressed between conditions of a GEO RNA-seq study

Up-regulated or higher (250):
Abca1, Abca8b, Abcb1a, Acod1, Acp3, Acp5, Acsl1, Acss1, Ahr, Ak1, Alas1, Ampd3, Ankrd24, Anxa1, Aoah, Apol7c, Arrdc4, Atf5, B2m, Bcl2a1a, Bcl2a1d, Birc3, C3, Ca2, Cacnb3,
Casp4, Cav1, Ccl22, Ccl3, Ccl5, Ccr7, Ccrl2, Cd14, Cd274, Cd38, Cd52, Cfb, Chi3l1, Clec4d, Clec4e, Clmp, Cln5, Col15a1, Col24a1, Col5a1, Coxfa4l3, Cp, Creb5, Csf2rb, Csf2rb2,
Cst7, Cx3cr1, Cxcl16, Cxcl2, Cxcl3, Ahrr, Dcbld2, Ddit3, Dennd11, Dennd4a, Dmxl2, Dok7, Dpys, Dusp4, Dusp6, Ebi3, Ehd1, Ell2, Exoc3l4, F10, Fcgr2b, Flnb, Flrt3, Fmnl2, Foxf2,
Fpr1, Fpr2, Fscn1, Gadd45b, Galnt9, Gbp2, Gde1, Gdf15, Gem, Gfod1, Ggta1, Gja5, Gm20056, Gpc1, Gpr132, Grina, Gsap, Gstm2, H2-D1, H2-K1, H2-M2, H2-Q4, H2-Q5, H2-Q6, H2-Q7,
H2-T22, Hgfac, Hilpda, Hmox1, Hp, Ifitm1, Ifrd1, Igfbp4, Il12b, Il1a, Il1b, IL1F9, Il21r, Il2rg, Il4ra, Il6, Inhba, Irak2, Irak3, Irf8, Itga1, Itga5, Itgal, Jag1, Jak2,
Katnbl1, Klrb1a, Lat, Lcn2, Lonp1, Lrpap1, Ltb4r1, Ly6c2, Ly6i, Ly9, Maff, Malt1, Mcf2l, Mcoln2, Mdm2, Met, Mgst2, Mmp14, Mmp25, Mmp8, Mmp9, Mreg, Ms4a14, Ms4a6d, Ms4a7,
Msantd3, Mt2, Myo1b, Nos2, Notch1, Nqo1, Nrg1, Olr1, Osbpl3, Osgin1, Osm, P2rx5, P2ry14, Padi2, Palld, Pbxip1, Pde4b, Penk, Pfkl, Pilrb1, Pip5k1a, Pla2g4a, Pla2g7, Plet1, Plpp3,
Pon3, Ppfia3, Ppfibp2, Procr, Ptgs2, Qsox1, Rgs1, Cck, Ripk2, Rnd3, Rps6ka2, Rtn4rl2, Runx3, Saa3, Samsn1, Scimp, Sema4a, Sema7a, Serinc2, Serpinb2, Serpinb8, Serpinb9, Sirpb1b, Sirpb1c, Slc2a1, Slc31a2,
Slc39a2, Slc3a2, Slc6a12, Slc6a13, Slc7a11, Slc7a2, Slco3a1, Slco4a1, Smg6, Smim3, Smox, Socs3, Sod2, Spint1, Src, Srgn, St3gal1, Stap1, Stat4, Stx11, Syt7, Tarm1, Tgfbi, Thbs1, Timp1,
Tiparp, Tjp1, Tlr2, Tm4sf19, Tma16, Tmem119, Tmem156, Tnf, Tnfaip2, Tnfaip3, Tnfrsf9, Traf1, Trem1, Tuba8, U90926, Uchl1, Ugt1a6a, Ugt1a6b, Upp1, Vegfa, Vnn3, Zc3h12a, Zc3h12c, Zfp35

Down-regulated or lower (250):
Pld4, Rgs10, Cd81, Lmnb1, Lrrc39, Sesn1, Ndufs8, GM14548, S100a1, Srebf2, Eef1a1, Maoa, Hsd17b7, Phactr2, Fabp4, Esyt1, Slco2b1, Fcgr4, Sat1, St6gal1, Cfh, Gnas, Dhcr24, Laptm5, Tgm2,
Hadhb, Selenoh, Tspan14, Cd300a, Lyz2, Pira2, Mertk, Asph, Ahsa1, Cd36, Dab2, Bkgd, Gask1b, Megf9, B4galt6, Siglec1, Ppia, Cyp51, Plxdc2, Sdc3, Slamf9, Spp1, Rnf150, Rhoc, Phka2,
Clec4b1, Serpinb6b, Epas1, Rasa3, Nlrp1b, Mrc1, Gatm, Mamdc2, Cd72, Actb, Cd5l, Tpd52, Vwf, Fam219a, Adgre5, Gusb, Gpd1l, Tuba1b, Apoe, Pdxk, Anxa4, Arpc1b, Calm1, Dusp3, Mcoln3,
Lcp1, Mgst3, Ucp2, BC005537, Abcg3, Rnf144b, Slc40a1, Snx2, Mxd4, Tyrobp, Lbh, Crip1, Gas6, Rpl22l1, Fabp5, Fcrl2, Atp2a3, Vipas39, Arhgap18, Snx8, Daglb, Slc43a2, Timp2, Coro1c, Hip1,
Flna, Prkx, Pgap1, Arhgap19, Lrp12, Emp1, Uap1l1, Card11, Itga6, Heatr5a, Grap2, Ccl6, Smpdl3a, Cd24a, Perp, Pla2g15, Otulinl, Gnpda1, Hfe, Tnfrsf11a, Sdf2l1, Hnrnpa3, Cd93, Mcm6, Crat,
Pros1, Ccnd1, Gm10123, Arrdc3, Lsp1, Sort1, H3f3a, Snx5, Cdk14, Klk1b11, Cd300lf, Rpl10, Hpse, Clec12a, Pltp, C1qc, C1qa, Ear2, Pparg, Aldh2, Nceh1, Nes, Naaa, Chn2, Csrp1,
Rnase6, Plxnc1, Rgs18, Cd9, Eif4ebp2, Ifngr1, Lamp1, Ccna2, Slc9a9, Ccnb2, Slc16a7, Frmd4b, Hmgcs1, Pdgfc, Tceal9, Mafb, Stx7, Cfp, Capn2, Hacd4, Glud1, Oxct1, Fdps, Iqgap2, Gpx3,
Atp6v0a1, Tgfbr2, Selenop, Dhrs3, Jpt2, Wls, H3f3b, Hsd17b4, Slc37a2, 6430548M08Rik, Ccr2, Rab3il1, Lair1, Dag1, Tnfsf13, Ncoa4, Lipa, Srsf2, Gyg1, Camk1, Ehd4, Pld3, Spn, Ctsb, Serpinb1a,
Mgll, Pccb, Npy, C1qb, Wdr1, Hmgn1, Il1rl1, Hpgds, Idi1, Tmem273, Aldh9a1, Sdcbp, S100a10, Rap2b, Stard4, Csnk1g2, Gpx1, Hexb, Stmn1, Man2b1, Clta, Steap3, Mocos, Cenpa, Mgl2,
Mlec, Chil3, Mpp1, Grn, Sh2d1b1, Igf1, Nat8l, Fcgrt, Kctd12b, Ifi27l2a, Sgk3, Nr1h3, Serpinb6a, Slc12a7, Nxpe5, Bex1, Wdr41, Slc39a10, Lgals1, Msmo1, Plek, Dmpk, Sh3bgrl, Pdk1, Eid1
